Organism: Homo sapiens
Source: Harmonizome dataset NIBR DRUG-seq U2OS MoA Box Gene Expression Profiles
Set type: drug perturbation
Association: gene-drug perturbation associations by differential expression of gene following drug perturbation
Measurement: gene expression by RNA-seq

Increased expression (7):
- C19orf33 (chromosome 19 open reading frame 33)
- FAU (FAU ubiquitin like and ribosomal protein S30 fusion)
- RYR2 (ryanodine receptor 2)
- UQCR11 (ubiquinol-cytochrome c reductase, complex III subunit XI)
- RPLP2 (ribosomal protein lateral stalk subunit P2)
- NDUFB11 (NADH:ubiquinone oxidoreductase subunit B11)
- RPL35 (ribosomal protein L35)

Decreased expression (2):
CTSH DTX3

Gene list: AB-53-AW00_1uM
Dose=1uM, Deferasirox (Novartis, 214348)
Link: https://pubchem.ncbi.nlm.nih.gov/compound/214348
